# FOXQ1 OE SKMEL147 HUMAN GSE103071 RNASEQ DOWN

Organism: Homo sapiens
Source: ChEA3 benchmark signatures
Content: genes that go down after a single transcription factor is knocked out, knocked down or overexpressed (GEO study)

Genes (62):
AHNAK ALCAM ATP5F1B AXL DHCR24 EEF1A1 EEF1A2 EEF1G FADS1 FADS2 FDFT1 FDPS H4C14 H4C8 HMGA1 HMGCR HMGCS1 HNRNPA1 HNRNPA2B1 HNRNPA3 HNRNPUL1 HSP90AA1 HSPA8 KRT81 MKI67
MORC4 MT-ATP6 MT-CO1 MT-CO2 MT-CO3 MT-CYB MT-ND1 MT-ND3 MT-ND4 MT-ND5 MTRNR2L12 MTRNR2L8 NOP56 PLLP RACK1 RPL13A RPL15 RPL28 RPL29 RPL3 RPL41P2 RPL7 RPL7A RPL8 RPLP0
RPLP1 RPS16 RPS2 RPS3 RPS5 RPSA SLC22A5 TOX4 TUBA1B TUBA1C TUBB2A TUBB4B
